# LJP005 SKBR3 24H-GSK-1059615-10

Organism: Homo sapiens
Source: Enrichr library LINCS L1000 Chem Pert
Set type: genes differentially expressed after treatment with a drug or compound
Resource: https://clue.io/

Up-regulated or higher (110):
ABHD4, ACKR3, ACSM3, ADD3, ADRB2, ALCAM, AMIGO2, ANKMY2, ANKRD36B, ANO1, ASNS, ATG12, BAZ2B, BNIP3L, BPGM, BTG1, CAMK2N1, CAPG, CARS1, CCN2, CCNG2, CCPG1, CDK14, CDK19, CDK5RAP3,
CDKN1B, CLDN3, CRYBG1, CST1, CTSS, CYTH1, DDIT4, DST, EIF2AK1, EIF4B, ENPP4, ERBB4, FBN2, FNDC3B, FOXO3, FOXO4, GCC2, GCNT1, GDF15, GOLGA5, GPR37, GRN, GSAP, GUSBP3, HBP1,
HERPUD1, HIVEP2, HOXC6, IFITM1, IFRD1, IRS2, JADE2, LCN2, LINC00342, LOC100272216, LXN, MAN1A1, MARF1, MGLL, MLPH, MYO6, N4BP2L2, NFAT5, NIBAN1, NPC2, NPIPB3, NT5E, NUPR1, OGT, PAN2,
PAPSS1, PHGDH, PRKCSH, PSAT1, PSMF1, PTPN12, RAD9A, RCBTB2, RGS10, RRAGD, RSRP1, SARS1, SAT1, SECISBP2L, SEL1L, SERPINE1, SFRP4, SLC7A11, SNHG32, SWAP70, SYNJ2, SYT1, TBL1X, TGIF1, TMEM63A,
TNNT1, TPP1, TRAF5, TSC22D3, TXNIP, UBE2B, VEGFA, YPEL5, ZFAND1, ZNF451

Down-regulated or lower (110):
- CCND3 (cyclin D3)
- QDPR (quinoid dihydropteridine reductase)
- MRPL12 (mitochondrial ribosomal protein L12)
- LAPTM4B (lysosomal protein transmembrane 4 beta)
- FASN (fatty acid synthase)
- FABP1 (fatty acid binding protein 1)
- KRT7 (keratin 7)
- S100A9 (S100 calcium binding protein A9)
- RRM2 (ribonucleotide reductase regulatory subunit M2)
- DNAJA1 (DnaJ heat shock protein family (Hsp40) member A1)
- A2M (alpha-2-macroglobulin)
- UQCR10 (ubiquinol-cytochrome c reductase, complex III subunit X)
- CYC1 (cytochrome c1)
- FGG (fibrinogen gamma chain)
- TPM1 (tropomyosin 1)
- SPP1 (secreted phosphoprotein 1)
- IDH3A (isocitrate dehydrogenase (NAD(+)) 3 catalytic subunit alpha)
- REEP1 (receptor accessory protein 1)
- TM4SF1 (transmembrane 4 L six family member 1)
- CX3CR1 (C-X3-C motif chemokine receptor 1)
- HSD17B10 (hydroxysteroid 17-beta dehydrogenase 10)
- ID1 (inhibitor of DNA binding 1)
- CYP4B1 (cytochrome P450 family 4 subfamily B member 1)
- RGS1 (regulator of G protein signaling 1)
- FOLR1 (folate receptor alpha)
- IDI1 (isopentenyl-diphosphate delta isomerase 1)
- CTSH (cathepsin H)
- PXMP2 (peroxisomal membrane protein 2)
- LGALS3BP (galectin 3 binding protein)
- ACAA1 (acetyl-CoA acyltransferase 1)
- CD320 (CD320 molecule)
- GYG1 (glycogenin 1)
- PPIF (peptidylprolyl isomerase F)
- CSRP1 (cysteine and glycine rich protein 1)
- AKT1 (AKT serine/threonine kinase 1)
- NOP16 (NOP16 nucleolar protein)
- PRDX1 (peroxiredoxin 1)
- KPNA2 (karyopherin subunit alpha 2)
- TCF4 (transcription factor 4)
- PMP22 (peripheral myelin protein 22)
- LUM (lumican)
- C3 (complement C3)
- LTF (lactotransferrin)
- ADH1B (alcohol dehydrogenase 1B (class I), beta polypeptide)
- GPX3 (glutathione peroxidase 3)
- NME1 (NME/NM23 nucleoside diphosphate kinase 1)
- ARPC1B (actin related protein 2/3 complex subunit 1B)
- NDUFS6 (NADH:ubiquinone oxidoreductase subunit S6)
- CTPS1 (CTP synthase 1)
- MYBL2 (MYB proto-oncogene like 2)
- COX7B (cytochrome c oxidase subunit 7B)
- ELOVL6 (ELOVL fatty acid elongase 6)
- SRM (spermidine synthase)
- PLP1 (proteolipid protein 1)
- PGRMC1 (progesterone receptor membrane component 1)
- NDUFB2 (NADH:ubiquinone oxidoreductase subunit B2)
- JCHAIN (joining chain of multimeric IgA and IgM)
- HIGD1A (HIG1 hypoxia inducible domain family member 1A)
- ETF1 (eukaryotic translation termination factor 1)
- TIMM13 (translocase of inner mitochondrial membrane 13)
- S100A4 (S100 calcium binding protein A4)
- PNP (purine nucleoside phosphorylase)
- KRT5 (keratin 5)
- HSPH1 (heat shock protein family H (Hsp110) member 1)
- GPD1L (glycerol-3-phosphate dehydrogenase 1 like)
- EBP (EBP cholestenol delta-isomerase)
- IGKC (immunoglobulin kappa constant)
- ABAT (4-aminobutyrate aminotransferase)
- PCP4 (Purkinje cell protein 4)
- ICMT (isoprenylcysteine carboxyl methyltransferase)
- HSPA1A (heat shock protein family A (Hsp70) member 1A)
- SLPI (secretory leukocyte peptidase inhibitor)
- RAB5IF (RAB5 interacting factor)
- SNRPE (small nuclear ribonucleoprotein polypeptide E)
- MAF (MAF bZIP transcription factor)
- PRDX2 (peroxiredoxin 2)
- DHCR24 (24-dehydrocholesterol reductase)
- TMEM109 (transmembrane protein 109)
- PPIC (peptidylprolyl isomerase C)
- CKB (creatine kinase B)
- CHMP4A (charged multivesicular body protein 4A)
- TMEM97 (transmembrane protein 97)
- JPT1 (Jupiter microtubule associated homolog 1)
- BST2 (bone marrow stromal cell antigen 2)
- IL13RA2 (interleukin 13 receptor subunit alpha 2)
- STRA13
- PFN1 (profilin 1)
- MPZL2 (myelin protein zero like 2)
- S100A8 (S100 calcium binding protein A8)
- GPM6B (glycoprotein M6B)
- CCT2 (chaperonin containing TCP1 subunit 2)
- KRT6B (keratin 6B)
- C1QBP (complement C1q binding protein)
- TIMM8B (translocase of inner mitochondrial membrane 8 homolog B)
- CDC25A (cell division cycle 25A)
- TFRC (transferrin receptor)
- G3BP1 (G3BP stress granule assembly factor 1)
- SFN (stratifin)
- LAPTM5 (lysosomal protein transmembrane 5)
- ENO1 (enolase 1)
- MXRA7 (matrix remodeling associated 7)
- RPN2 (ribophorin II)
- IGKV1-5 (immunoglobulin kappa variable 1-5)
- TYRP1 (tyrosinase related protein 1)
- PTGDS (prostaglandin D2 synthase)
- HNRNPAB (heterogeneous nuclear ribonucleoprotein A/B)
- PSMG1 (proteasome assembly chaperone 1)
- IGL (immunoglobulin lambda locus)
- DCXR (dicarbonyl and L-xylulose reductase)
- MRPS7 (mitochondrial ribosomal protein S7)
